Organism: Homo sapiens
Source: Enrichr library LINCS L1000 Chem Pert
Set type: genes differentially expressed after treatment with a drug or compound
Resource: https://clue.io/

Up-regulated or higher (136):
RENBP, PLCE1, ALDH3A1, ANK1, AKR1B1, DEXI, KCNMA1, HSPH1, ADH5, PPAN, ABCA5, PRKAG2, NOX4, RAI14, CDHR1, LOXL1, XPNPEP2, HNRNPAB, ERGIC3, RNF34, PKLR, ABCA1, CD84, BSPRY, P2RY13,
NREP, PTK2B, ALDOB, ASIC2, AQP1, APBB2, EPHA7, EDA2R, CD81, AGRN, BAP1, COPZ2, B3GALT1, PPARG, CUL9, DTL, CCL18, EP300, CCDC22, CAT, HERC6, SYNGR3, HEBP1, PAX8, SOX11,
SH3BP5, ETHE1, EOLA1, CREB1, ALDH18A1, CEP97, MOG, FN1, AKAP9, SMC1A, IL15, SLC35A1, FOXJ2, HDC, NNT, ACAA2, SLC27A3, DNAH9, CLDN7, RGS5, CYP2R1, DDX28, KDM4C, PHGDH, ART4,
INVS, PLXDC1, ANKRD12, CPS1, JPT2, HOMER2, ARHGEF16, C5, EDEM3, WDR7, WSB2, RPL18, WNT7A, INTS3, CROCC, SIKE1, SMYD3, ELAVL1, EIF4B, ACSL5, TCERG1, HCG4B, ERLIN1, UBQLN2, BOP1,
ABCA6, DNTTIP2, PLXNA1, HLF, STX1A, TBC1D1, CSN1S1, LYRM1, ZNF329, CASKIN2, ARHGAP32, RBM15B, CPS1-IT1, DICER1, HSP90B1, MVB12B, HEMK1, CACNA1B, SFN, APOO, AMZ2, CLN3, MAIP1, REEP5, AASS,
BAG4, AMT, ASRGL1, POLD4, GPR22, HLTF, FOXRED2, APEH, AAK1, BNC2, CANT1

Down-regulated or lower (96):
ADAMTS7, ALDH9A1, ANAPC5, AOAH, APMAP, APRT, ARHGAP33, ARHGEF17, ARIH1, ATP9A, BABAM2, BAD, BMAL1, BMP10, BRF2, BTBD7, C1orf35, CADM3, CCNC, CDC14B, CDK10, CEP57, CFLAR, CHML, CLEC1B,
COL4A3, COPB2, COPS7B, COPS8, CPN2, CPSF7, CRX, CTTN, CYSLTR2, DDX3X, DENR, DGCR6L, DHX38, DPT, DUSP7, EBP, ECEL1, ENPP1, EPRS1, ERG28, ETF1, FPGS, GJD2, H2BC8, HBB,
HBS1L, HIF3A, HLA-DRA, IDH2, IKBKB, IL16, IL22RA1, INF2, JAG1, KCND2, KIAA0753, KIR3DX1, KLK13, KRT84, MAP2K2, MAPKAPK2, MEIS3P1, MTMR7, NBR1, NCR3, NPR2, NRF1, NRSN2, NRTN, NUS1P3,
OTUB1, PCM1, PDE4DIP, PHC1, PIGF, PRSS23, PTPRF, RANBP9, RASGRF1, RC3H2, RECK, RIDA, SLF2, TGOLN2, TJP1, TMEM230, WNT6, ZNF821, ZNF83, ZNF862, ZNF91

Set: CPC006 LOVO 6H-pifithrin- ?-10.0
